Organism: Homo sapiens
Source: Enrichr library L1000 Kinase and GPCR Perturbations
Set type: genes differentially expressed after knockdown, knockout, mutation or overexpression of the named gene
Resource: https://clue.io/

Up-regulated or higher (300):
ABHD6 ACAP2 ACOT8 ADAM20 ADRB3 AKAP5 AMN APBA3 APOL2 ARHGAP1 ARMCX4 ASIC3 ATF5 ATP10A ATP9B ATXN3 ATXN7L1 B9D2 BABAM2 BAZ2B BCAN BMP3 BTN1A1 BTN2A2 BUD31
C14orf93 C6orf47 CABP5 CACNA1B CBFA2T2 CCDC30 CCL25 CCNG2 CDH20 CDHR5 CDK20 CEP164 CFAP44 CFAP68 CFAP70 CHMP6 CHRD CLUL1 CNKSR2 CNNM1 CNTLN COLQ CPLX2 CPVL CSF2
CSN2 CT62 CYP19A1 DAB1 DCC DDAH1 DEFB126 DGCR5 DGUOK DHX58 DIAPH2-AS1 DIO3 DKFZP434C153 DLG4 DNAAF1 DNAH2 DNAI4 DNAJC16 DNAJC4 DOCK5 DPYSL4 DSTYK DYRK3 EDA EDEM2
EDN2 EFCAB6 EFNB1 ELAC1 ERBB2 ERC2-IT1 FBXO24 FBXO41 FER1L4 FGD1 FOXO4 FRAS1 FXYD7 GMPPA GNPDA1 GNRH1 GPATCH4 GPR25 GPR39 GUK1 H2BC13 H3C6 HAND2 HBQ1 HEXA-AS1
HIVEP2 HNF1A HNRNPA3P1 HOXD9 HRH4 HRK HSD3B1 HSPA12A HTR4 IDH3G IFIH1 IGHG1 IKZF2 IL21 KCNA2 KCNIP2 KCNJ13 KCNJ4 KCNK7 KDM6B KLHL35 KPLCE KRT19P2 KRT33A KRT37
KRT38 LARGE1 LCOR LOC100093698 LOC100294145 LOC100506469 LOC257152 LOC729164 LOC730227 LOC92249 LPP LRP10 LRRC23 LRRC3 LRRN2 LUZP4 LYPLA2P1 LYRM9 MAGEB4 MAP1LC3B MAP2K2 MAS1 MDH2 MED31 MED8
MED9 MEF2D MGAT3 MIR600HG MMP24 MOS MPL MRPS18C MSH4 MUC3B MUSK MYT1 NAGLU NDUFAF5 NFKB2 NFRKB NHERF4 NIPAL3 NLGN4Y NOL10 NOP14-AS1 NOS1AP NOS2 NOX3 NPAS3
NPHS1 NSD3 NT5M NUDT7 OCLM OCRL ONECUT2 OR10H2 OR2B2 OR2J2 OR3A1 OR7A10 OR7A17 OR7C1 OSBPL2 PACC1 PAPPA2 PFKFB2 PHF2 PHF20L1 PI4KB PIK3C3 PIN1P1 PIWIL2 PKIG
PLCL2 PLEKHG6 POPDC2 POU3F1 POU3F3 PPARA PRO2012 PRX PSMD4 PTPRR RAB40A RAP1GAP RELB RERE RFX3 RPAIN RPLP2 RPS6 S100G SAA3P SAYSD1 SCAMP3 SCN7A SEMA3D SEMA4G
SEMA7A SENP3 SIPA1L3 SIRT4 SLC13A2 SLC14A2 SLC19A4P SLC24A1 SLC25A42 SLC26A3 SLC49A3 SLC5A4 SLC68A1 SNAI1 SOX1 SP110 SPIDR SPTBN4 SSR2 SSTR2 ST20 STK38 SULT4A1 TAAR3P TAF4B
TAS2R4 TAS2R9 TBC1D8 TBXA2R TDRKH TESPA1 TICAM1 TLE6 TM4SF20 TM9SF2 TMPRSS2 TMSB4Y TNFRSF4 TNNI3K TOMM70 TP53I11 TRAF2 TRANK1 TSC22D3 TSGA10 TTC21B TTC22 TTLL5 TUBAL3 UBQLN2
ULK2 ULK4 UPK3A URB1 USP53 VAX2 VPS53 VWA7 WASF3 WDR45 WRNIP1 XCR1 XYLB YJU2 ZBP1 ZFYVE9 ZIC4 ZMIZ1 ZNF205-AS1 ZNF337 ZNF343 ZNF471 ZNF667 ZSCAN5A ZZEF1

Down-regulated or lower (300):
NUP205, DNAJC8, GGA3, DDX19A, KNL1, BIRC5, RPUSD2, GRN, TMSB10, MELK, FKBP15, PLK1, PIK3R4, CHRNB3, KNOP1, PGRMC1, CLN6, RPS4X, RPS10, AFG2B, GTF2A1, TRNAU1AP, GADD45GIP1, TEP1, CHMP4A,
PPT1, ACTG1, TRPM3, SART3, ZNF174, ZBTB14, RPL41, RHO, MTNAP1, BICRA, TRPC7, RPS12, TACC1, PCDHA5, DEPDC1, MAD2L1BP, CALCR, CDC25C, LYZL6, HOXB8, GTF2A2, RPS15, TRAIP, SPRYD7, NDC1,
GPR4, DNM1L, HOXB3, ZNF280B, ARSD, CYREN, YY2, SNX4, RPL9, SYT5, PWP1, SUMO2, CDC27, DLGAP1, CDKL5, NUP188, GGA2, EXOG, OSM, LZTR1, MRPL12, SLC25A13, TEX12, WAPL, APOE,
ARHGAP28, KIF25-AS1, CAST, RPS23, KIR2DL1, CEP72, DDX23, C19orf53, CDC25B, SEPTIN4, NUP37, GDAP2, TMEM209, DCAF15, RPL30, IFNA6, TACC3, NUP155, PREX2, NCAPG, MIA2, CCDC51, KIF18B, MAP7D3, KMT2A,
SUMO4, ANKS1B, GART, GIT2, ESPL1, GTSE1, NDC80, SLC12A4, SLC17A2, ZNF480, MRM2, ELK4, KLK15, CENPI, RPS18, PCDHGA9, PDGFB, DUS2, TIMELESS, GRK4, SLCO1A2, CCNF, LOC57399, NUP50, CLCN1,
TAPT1, RNGTT, ATP6V0A2, LOC100131825, CFAP410, NEK2, IVD, PCDHGB6, KCTD2, VENTXP1, DLX4, SLC25A30, AURKA, EEF1A1, FSHR, NFX1, EXOSC2, HMGB1, POU3F2, KIF2C, SRRT, ATAD5, LILRB4, PNLIP, RPN1,
ABCB11, XRCC6, PRKAA2, RPS24, RAD51, GINS4, KIF22, MYO19, DNAJB12, CPSF4, CHAF1A, RRP8, CENPB, NUP85, ARMC7, LOC400084, ELAVL2, GPR45, CDADC1, FBXO40, RPLP0, CEP131, MRPS7, CDC23, MCM4,
SMG6, GNL3LP1, CDK2, FEN1, SIGLEC7, RPL12, MORC1, CNGB1, MYBL2, CENPQ, MMP27, BUB1, PSMC5, CREBZF, HMGN5, INO80D, GNAS, NUP107, BLTP3B, CENPA, PARPBP, CD80, TRIP13, RPL32, RPL21,
MRE11, RPL27, SPAG5, PURG, HTATSF1, CYLC2, CDC25A, DDX42, LCMT2, UMPS, OIP5, RYK, FN3KRP, SLCO2B1, ZC3H14, FEZ2, PPP1R13L, UBAP2L, RPL23A, PIK3R5, TRPC3, AP4S1, TBX1, PGS1, KIF25,
SUV39H2, PSMD5, ITSN1, RPS15A, PTPRB, TAOK2, FANCA, FAM20B, LIN7A, LPAL2, EFCAB11, ADAM3A, ANKRD36BP2, MCFD2, SMC4, PCDHA2, SPDL1, TRIP11, TOE1, CDCA8, PPP2R1B, PPP2R5A, QPCTL, ADAM5, LRAT,
NCKIPSD, RBBP9, POLR3B, RPSA, EMC9, CYSLTR1, TROAP, CRKL, MAPK9, DSCC1, PHAF1, RPL7A, MKRN7P, ACSBG1, FAF2, PPIE, UBE3B, TUBGCP3, RREB1, HJURP, SLC2A8, CASC3, POU1F1, BRD8, RPS19,
LINC01587, PCDHGA10, L2HGDH, SYDE1, SUOX, HPS6, CMKLR1, TOX4, CYP2A13, RRN3P1, NPAT, MCF2, GEMIN7, NCAPH, EWSR1, DNAJC15, RPS3A, ANXA7, CYP3A43, PPP4R2, HLA-DRB4, CDCA3, PRPS1L1, DHODH, LRRC37BP1

Gene list: PIK3R4 knockdown 96h HT29
